Gata2 Dispensable Hemogenic Endothelial-To-Hematopoietic GSE102767 1
Homo sapiens, Enrichr library RNAseq Automatic GEO Signatures Human

Study: GSE102767
Set type: genes differentially expressed between conditions of a GEO RNA-seq study

Up-regulated or higher (250):
THSD7A, PLCL1, AC240274.1, DNASE2, TEN1-CDK3, COLEC12, PRSS23, PDE9A, SGK2, NPEPL1, RP11-274B21.12, FAM20C, PACS2, FOXC1, DKK3, CCDC141, GTF2IP4, ZNF554, DNAAF9, CCDC146, ADAMTS12, RBM24, ARHGEF40, HLA-DRB3, MMP11,
TTC39B, TIAM2, MAPK11, ARHGEF25, WASH3P, MMP23A, ZC2HC1A, GCNT1, LRRC27, PRX, PLEKHG4B, PAK3, CLDN6, APBB3, IFNGR1, AGAP7P, PCDH1, FBN1, KLF8, SEMA6A, LRIG3, TBC1D3L, RP1-27O5.3, AMPD2, NRBP2,
L1CAM, TMEFF1, VCAN, ENTPD1, RP11-160C18.2, TMEM74B, F3, ATRNL1, RP11-104G3.7, TVP23C-CDRT4, HTRA1, KCNA5, LTBP1, FURIN, ARHGAP26, GPR37, NPY1R, CAPRIN2, AC008522.1, WDR86, FAM89A, EIF4E3, ZNF391, ITPR3, GPRC5B,
STK32C, LAMC3, CRELD1, HIVEP2, MAN1C1, STAP2, DIPK2B, SELE, GRN, ACHE, IGSF3, KLF6, RP11-383F6.1, SEMA4C, COL6A2, FBXL7, RP11-166B2.1, DSG2, LAMB2, CPAMD8, TCIM, C6orf120, TBC1D32, NFKB2, CH507-42P11.8,
ECM1, IL1R1, ARMCX1, KLHL4, NOVA1, RP1, TLE2, DNASE1L1, B4GALT4, MRC1, LIFR, CPE, C7, TNFAIP2, NOS3, PGAP4, GPC2, RABAC1, HOMER3, SATB2, NPIPA7, CPT1C, SGSM3, RHOU, IFITM1,
TTC9, FBXO17, PRRT2, CLIP3, CHL1, SH2D4B, PLXND1, ARL4C, BMF, TMEM185A, AQP1, CAMK2D, ARHGEF17, NINL, PDZD4, SIGIRR, MRC2, PLCD1, MAP1LC3A, UBE2H, ANO8, COL19A1, PITPNM1, RGPD1, RAMP2,
ARHGAP29, AF011889.5, EPB41L3, TSC22D1, ZNF354A, PCDHA10, PCDHGB6, TNC, NSUN7, DENND11, LZTR1, RASSF10, FGF12, KLHL24, LTBP4, GLCCI1, L1TD1, CGNL1, OAZ2, P2RX4, QPCT, PLAG1, CHRNA7, XKR4, DNPEP,
PHF1, GPC4, CTNNBIP1, ADD2, SEC63P1, AC027612.6, LDB2, CDK18, ALDH1A3, ACAP3, SLFN5, CEP112, SLC9A9, PODXL, SCARB2, TPRG1L, STARD10, TMEM254, TRGV9, PBXIP1, NRROS, FEZ1, EPHB3, THSD1, OPRL1,
RBP1, USHBP1, PGGHG, SYT7, SIPA1L1, SCUBE1, H3P6, HRC, CELSR3, CXCR4, ATP2B4, OPTN, CACNB3, TMEM219, SP8, GOLGA8B, MZT2A, HFM1, CDS1, EPHA4, ROR1, PI4KAP1, AGO4, TCEAL5, RP11-540D14.8,
NKD2, COL5A2, SESN3, LPAR6, CYP27A1, COL9A2, AC092881.1, NAB1, MYORG, PLAU, VSNL1, ARHGAP28, CPXM2, RCAN2, SLC17A7, OLFML3, OPN5, DIAPH2, SGIP1, ISG20, RHBDF1, C20orf202, SELL, ZIC3, PLCB1

Down-regulated or lower (250):
SPC24, NDUFB3, STIL, BTK, MYLK3, ECE2, DHFR, SF3A1, ESPL1, SUV39H1, CPOX, RHAG, EXOSC2, KIF23, RAD51C, HSPE1, AC093616.4, ANLN, URB2, INCENP, POLA1, DACH1, MCM10, SIRPA, KNSTRN,
RBL1, STAR, CEP55, GCSHP5, CEP128, HMGN5, CKAP2L, GATA2, GINS2, CIT, KIF18B, ANKHD1-EIF4EBP3, KIF11, PRC1, PDK2, WDHD1, RP11-514P8.7, CCNF, RP11-411B10.4, PADI1, DLGAP5, NDUFS6, GCDH, RP1-152L7.5, TIMM8A,
TCOF1, ASPM, RAD54L, TUBB4B, BUB1B, RACGAP1, TROAP, SGO2, AURKB, XIRP2, CCDC18, CENPE, PBK, MTFP1, CDCA2, HMMR, MKI67, MNS1, G6PD, ATF5, CDK1, HELLS, DGKB, KPNA2, TTF2,
CDCA3, KNL1, ARMC10P1, CDC25C, FMC1-LUC7L2, CCNB1, RTKN2, ATP5MC1, SASS6, NCAPG, CSTF1, CDKN3, ITGA3, IQGAP3, DCXR, MTHFD1, JADE1, KIF18A, SACK1D, RPSAP26, CHST2, MAGOH, HROB, THBS1, RP11-20I23.1,
MND1, KIF22, ATAD3B, ERCC6L, CATSPER1, TIMM10, MARCHF4, SH3KBP1, EIF4EP2, NCAPD2, DDIAS, DEPDC1, ARHGAP11B, KIFC1, LRR1, TOP2A, RP11-424C20.2, KIAA0408, CENPA, SLC52A3, HAUS8, SYTL5, TOMM40, CDKN2B, CEMP1,
XRCC2, DSCC1, ZNF732, GEN1, NDC80, SKA1, KIF4A, CENPO, POP1, NRXN2, NEIL3, CCN2, E2F8, SLC8A3, NDUFB1, E2F7, THOP1, KIF15, POLQ, UQCC5, LACTB2, ANAPC15, AURKA, EXOSC4, CENPF,
ACY1, CCNA2, INTS4P2, RAD51AP1, DUT, RUMY2, PRR11, EDN1, ESCO2, HJURP, PCBD2, GPATCH4, CTSV, PLK1, CDC45, WDR18, AC243687.1, NCAPH, CHAF1A, ORC1, OIP5, NCAPG2, CENPS-CORT, SNRPG, POLR3H,
SETMAR, MT1X, AC007318.5, SDF2L1, HPRT1, KCNH2, CDC25A, BRCA1, TRMT61A, HMGB2, EIF1AXP1, TPX2, SHCBP1, PDF, WDR62, TMSB4Y, NME1, MGST1, IFRD2, H2AX, ADRA2A, RRM1, CLSPN, GMNN, EXO1,
GINS4, NEK2, ZWINT, BUB1, PSMC3IP, NUSAP1, ME1, PIMREG, SEMA4D, ANXA1, DIAPH3, FOXM1, KIF20B, RP11-140L24.4, CDCA8, KIF14, MRPL1, TACC3, UBE2C, CDT1, SPAG5, KIF2C, SMC4, PLK4, GINS1,
FANCI, SPDL1, SGO1, PKMYT1, EME1, NRGN, CTD-2369P2.12, DUS3L, CHEK2, RUVBL2, CHCHD4, GK, NUF2, PSRC1, GPANK1, GTSE1, ANKRD1, KIF20A, SKA3, RRP15, ROM1, DEPDC1B, ARHGAP11A, ANO7, AL590235.1
